Gene list: STF-62247
Species: Homo sapiens
Database: Harmonizome dataset LINCS L1000 CMAP Chemical Perturbation Consensus Signatures
Set type: small molecule perturbation
Association: gene-small molecule associations by differential expression of gene following small molecule perturbation
Measurement: gene expression by L1000 assay

Decreased expression (2):
- CHEK1 (checkpoint kinase 1)
- CRK (CRK proto-oncogene, adaptor protein)
